CPC004 HA1E 24H-ch 55-10.0
Homo sapiens, Enrichr library LINCS L1000 Chem Pert

Set type: genes differentially expressed after treatment with a drug or compound
Resource: https://clue.io/

Up-regulated or higher (92):
CAPRIN1 IL12A HSPH1 AKT3 ERGIC3 TAOK2 APOB NREP EP300 CTF1 RNF34 SMC1A ADD3 RPS6KA1 IMPG1 FUBP1 BSPRY CA5BP1 HES1 EHD1 FUT1 NFATC3 BRCA2 PMM2 GYS1
DENR CGGBP1 CDKN2A CLN3 HSP90B1 ABAT MELK NR0B1 ALDOB ALDH3A1 PCCB OLFML2B CLOCK GSN POLD4 TRIB1 DDX18 FAT4 PTK2B APOF ERLIN1 AGPAT2 ACTL6B AP1S1 AMZ2
COL1A1 TJAP1 LINC01565 MAPRE3 TMEM258 CEP97 NR0B2 DTL INVS GJB3 KIDINS220 LOXL1 CASKIN2 ABCA1 KDM4A ACTL7A RAB11FIP2 KCNJ12 KCNN4 UBE2L6 BNC2 FAH IL16 ANKRD12 CDHR1
ATF7IP2 DICER1 WASHC3 AAGAB CACFD1 GSDME GLRA3 PMAIP1 TTC23 CCR3 APOE AKAP9 CD81 GNA11 SYNGR3 DEXI IGHM

Down-regulated or lower (99):
- ABLIM1 (actin binding LIM protein 1)
- ADCK2 (aarF domain containing kinase 2)
- AKIRIN2-AS1
- AKR1A1 (aldo-keto reductase family 1 member A1)
- AKR1C1 (aldo-keto reductase family 1 member C1)
- AKR1C3 (aldo-keto reductase family 1 member C3)
- AKT1 (AKT serine/threonine kinase 1)
- ALDH3B1 (aldehyde dehydrogenase 3 family member B1)
- ALDH7A1 (aldehyde dehydrogenase 7 family member A1)
- ALPL (alkaline phosphatase, biomineralization associated)
- AP3D1 (adaptor related protein complex 3 subunit delta 1)
- APOOL (apolipoprotein O like)
- ARHGAP11A (Rho GTPase activating protein 11A)
- ARID5B (AT-rich interaction domain 5B)
- ASPH (aspartate beta-hydroxylase)
- ATF4 (activating transcription factor 4)
- ATP6V0A1 (ATPase H+ transporting V0 subunit a1)
- ATXN10 (ataxin 10)
- ATXN2L (ataxin 2 like)
- BCLAF1 (BCL2 associated transcription factor 1)
- BPIFA1 (BPI fold containing family A member 1)
- BTD (biotinidase)
- BUB1 (BUB1 mitotic checkpoint serine/threonine kinase)
- CA12 (carbonic anhydrase 12)
- CACNG4 (calcium voltage-gated channel auxiliary subunit gamma 4)
- CACNG5 (calcium voltage-gated channel auxiliary subunit gamma 5)
- CADM1 (cell adhesion molecule 1)
- CADM4 (cell adhesion molecule 4)
- CCL18 (C-C motif chemokine ligand 18)
- CD3E (CD3 epsilon subunit of T-cell receptor complex)
- CDC14B (cell division cycle 14B)
- CDC23 (cell division cycle 23)
- CDKN2D (cyclin dependent kinase inhibitor 2D)
- CENPS (centromere protein S)
- CEP135 (centrosomal protein 135)
- CERS4 (ceramide synthase 4)
- CFLAR (CASP8 and FADD like apoptosis regulator)
- CHRNA3 (cholinergic receptor nicotinic alpha 3 subunit)
- CIB2 (calcium and integrin binding family member 2)
- CILP (cartilage intermediate layer protein)
- CIZ1 (CDKN1A interacting zinc finger protein 1)
- CLINT1 (clathrin interactor 1)
- CLPX (caseinolytic mitochondrial matrix peptidase chaperone subunit X)
- CLTA (clathrin light chain A)
- COCH (cochlin)
- COLGALT2 (collagen beta(1-O)galactosyltransferase 2)
- CREBBP (CREB binding lysine acetyltransferase)
- CSPG4 (chondroitin sulfate proteoglycan 4)
- CTRL (chymotrypsin like)
- DBP (D-box binding PAR bZIP transcription factor)
- DCAF11 (DDB1 and CUL4 associated factor 11)
- DCK (deoxycytidine kinase)
- DNPH1 (2'-deoxynucleoside 5'-phosphate N-hydrolase 1)
- EIF3M (eukaryotic translation initiation factor 3 subunit M)
- EPS8L2 (EPS8 signaling adaptor L2)
- ETV6 (ETS variant transcription factor 6)
- FAM135A (family with sequence similarity 135 member A)
- FAM89B (family with sequence similarity 89 member B)
- FBLN1 (fibulin 1)
- FLJ42627 (uncharacterized LOC645644)
- FLT4 (fms related receptor tyrosine kinase 4)
- GATD3 (glutamine amidotransferase class 1 domain containing 3)
- GMNN (geminin DNA replication inhibitor)
- GRN (granulin precursor)
- HMGCS1 (3-hydroxy-3-methylglutaryl-CoA synthase 1)
- HOXC5 (homeobox C5)
- KCTD5 (potassium channel tetramerization domain containing 5)
- KLK13 (kallikrein related peptidase 13)
- KNOP1 (lysine rich nucleolar protein 1)
- LPGAT1 (lysophosphatidylglycerol acyltransferase 1)
- MKNK1 (MAPK interacting serine/threonine kinase 1)
- MNAT1 (MNAT1 component of CDK activating kinase)
- NKAPD1 (NKAP domain containing 1)
- NOLC1 (nucleolar and coiled-body phosphoprotein 1)
- NOTCH1 (notch receptor 1)
- NPR2 (natriuretic peptide receptor 2)
- NUP133 (nucleoporin 133)
- PCLAF (PCNA clamp associated factor)
- PECR (peroxisomal trans-2-enoyl-CoA reductase)
- PLEKHH3 (pleckstrin homology, MyTH4 and FERM domain containing H3)
- POP4 (POP4 ribonuclease P/MRP subunit)
- POU3F2 (POU class 3 homeobox 2)
- PREPL (prolyl endopeptidase like)
- PSMD9 (proteasome 26S subunit, non-ATPase 9)
- PTPN21 (protein tyrosine phosphatase non-receptor type 21)
- RADX (RPA1 related single stranded DNA binding protein, X-linked)
- RETREG2 (reticulophagy regulator family member 2)
- SMNDC1 (survival motor neuron domain containing 1)
- SPAG7 (sperm associated antigen 7)
- SSBP2 (single stranded DNA binding protein 2)
- STAMBP (STAM binding protein)
- SYK (spleen associated tyrosine kinase)
- TARBP1 (tRNA guanosine 2 -O-methyltransferase TARBP1)
- TCAF1 (TRPM8 channel associated factor 1)
- TMED10 (transmembrane p24 trafficking protein 10)
- TRIM2 (tripartite motif containing 2)
- XBP1 (X-box binding protein 1)
- YRDC (yrdC N6-threonylcarbamoyltransferase domain containing)
- ZNF10 (zinc finger protein 10)
